# ETC-206_HOP62

Organism: Homo sapiens
Source: Harmonizome dataset Tahoe Therapeutics Tahoe 100M Perturbation Atlas
Set type: drug perturbation
Association: gene-drug perturbation associations by differential expression of gene following drug perturbation
Measurement: gene expression by RNA-seq

ETC-206 perturbation in HOP62 cell line (Tahoe Therapeutics)

Increased expression (100):
- HSP90AB1 (heat shock protein 90 alpha family class B member 1)
- ENO1 (enolase 1)
- ERRFI1 (ERBB receptor feedback inhibitor 1)
- UACA (uveal autoantigen with coiled-coil domains and ankyrin repeats)
- HSP90AA1 (heat shock protein 90 alpha family class A member 1)
- TIMP1 (TIMP metallopeptidase inhibitor 1)
- MT2A (metallothionein 2A)
- SERPINE1 (serpin family E member 1)
- AHNAK (AHNAK nucleoprotein)
- BNIP3 (BCL2 interacting protein 3)
- RPL3 (ribosomal protein L3)
- HSPA8 (heat shock protein family A (Hsp70) member 8)
- POTEF (POTE ankyrin domain family member F)
- PABPC1 (poly(A) binding protein cytoplasmic 1)
- RPS12 (ribosomal protein S12)
- PCBP2 (poly(rC) binding protein 2)
- MYH9 (myosin heavy chain 9)
- TPM3 (tropomyosin 3)
- DNAJC5 (DnaJ heat shock protein family (Hsp40) member C5)
- NPM1 (nucleophosmin 1)
- EIF4B (eukaryotic translation initiation factor 4B)
- MYL6 (myosin light chain 6)
- SET (SET nuclear proto-oncogene)
- ITPR3 (inositol 1,4,5-trisphosphate receptor type 3)
- SFPQ (splicing factor proline and glutamine rich)
- HIVEP2 (HIVEP zinc finger 2)
- EEF2 (eukaryotic translation elongation factor 2)
- UCHL1 (ubiquitin C-terminal hydrolase L1)
- PPP1R15A (protein phosphatase 1 regulatory subunit 15A)
- HSPD1 (heat shock protein family D (Hsp60) member 1)
- CSDE1 (cold shock domain containing E1)
- LAMC1 (laminin subunit gamma 1)
- RPL37A (ribosomal protein L37a)
- NFE2L1 (NFE2 like bZIP transcription factor 1)
- YBX1 (Y-box binding protein 1)
- RPS3 (ribosomal protein S3)
- TMF1 (TATA element modulatory factor 1)
- L1CAM (L1 cell adhesion molecule)
- CAPRIN2 (caprin family member 2)
- PLEC (plectin)
- ATP2B1 (ATPase plasma membrane Ca2+ transporting 1)
- CENPF (centromere protein F)
- MSN (moesin)
- RPS2 (ribosomal protein S2)
- JAG1 (jagged canonical Notch ligand 1)
- DSPP (dentin sialophosphoprotein)
- SLC4A7 (solute carrier family 4 member 7)
- RPS7 (ribosomal protein S7)
- LDHA (lactate dehydrogenase A)
- SYNE2 (spectrin repeat containing nuclear envelope protein 2)
- APLP2 (amyloid beta precursor like protein 2)
- HNRNPA1 (heterogeneous nuclear ribonucleoprotein A1)
- PRKAR1A (protein kinase cAMP-dependent type I regulatory subunit alpha)
- BZW1 (basic leucine zipper and W2 domains 1)
- RALB (RAS like proto-oncogene B)
- RPL4 (ribosomal protein L4)
- EIF5 (eukaryotic translation initiation factor 5)
- TLN1 (talin 1)
- SRSF5 (serine and arginine rich splicing factor 5)
- GRAMD1B (GRAM domain containing 1B)
- TOP2A (DNA topoisomerase II alpha)
- TSPYL2 (TSPY like 2)
- EIF3A (eukaryotic translation initiation factor 3 subunit A)
- AXL (AXL receptor tyrosine kinase)
- IPO7 (importin 7)
- COL5A3 (collagen type V alpha 3 chain)
- EEF1A1 (eukaryotic translation elongation factor 1 alpha 1)
- PPFIBP1 (PPFIB scaffold protein 1)
- CRIM1 (cysteine rich transmembrane BMP regulator 1)
- EDIL3 (EGF like and discoidin domains 3)
- VEGFA (vascular endothelial growth factor A)
- RPL30 (ribosomal protein L30)
- FXR1 (FMR1 autosomal homolog 1)
- FAM120A (family with sequence similarity 120 member A)
- DSTN (destrin, actin depolymerizing factor)
- RBBP7 (RB binding protein 7, chromatin remodeling factor)
- SF3A1 (splicing factor 3a subunit 1)
- KPNA4 (karyopherin subunit alpha 4)
- ATP2B4 (ATPase plasma membrane Ca2+ transporting 4)
- ANP32B (acidic nuclear phosphoprotein 32 family member B)
- SRRM1 (serine and arginine repetitive matrix 1)
- SPRED2 (sprouty related EVH1 domain containing 2)
- MAMLD1 (mastermind like domain containing 1)
- PDLIM5 (PDZ and LIM domain 5)
- SMC1A (structural maintenance of chromosomes 1A)
- SYNCRIP (synaptotagmin binding cytoplasmic RNA interacting protein)
- PGM3 (phosphoglucomutase 3)
- MAP4K4 (mitogen-activated protein kinase kinase kinase kinase 4)
- CLDND1 (claudin domain containing 1)
- HNRNPDL (heterogeneous nuclear ribonucleoprotein D like)
- HNRNPR (heterogeneous nuclear ribonucleoprotein R)
- TRIB1 (tribbles pseudokinase 1)
- TGOLN2 (trans-golgi network protein 2)
- EIF4G1 (eukaryotic translation initiation factor 4 gamma 1)
- HUWE1 (HECT, UBA and WWE domain containing E3 ubiquitin protein ligase 1)
- FSCN2 (fascin actin-bundling protein 2, retinal)
- MIER1 (MIER1 transcriptional regulator)
- F2R (coagulation factor II thrombin receptor)
- COL4A1 (collagen type IV alpha 1 chain)
- RND3 (Rho family GTPase 3)

Decreased expression (100):
- GAPDH (glyceraldehyde-3-phosphate dehydrogenase)
- VIM (vimentin)
- TMSB10 (thymosin beta 10)
- FN1 (fibronectin 1)
- IGF2 (insulin like growth factor 2)
- PTMA (prothymosin alpha)
- CDH13 (cadherin 13)
- KCNMA1 (potassium calcium-activated channel subfamily M alpha 1)
- TPT1 (tumor protein, translationally-controlled 1)
- NDRG1 (N-myc downstream regulated 1)
- HSP90B1 (heat shock protein 90 beta family member 1)
- SIPA1L3 (signal induced proliferation associated 1 like 3)
- HSPA5 (heat shock protein family A (Hsp70) member 5)
- ASPH (aspartate beta-hydroxylase)
- TRIO (trio Rho guanine nucleotide exchange factor)
- TM4SF1 (transmembrane 4 L six family member 1)
- COL6A1 (collagen type VI alpha 1 chain)
- EGR1 (early growth response 1)
- EXT1 (exostosin glycosyltransferase 1)
- HMGA2 (high mobility group AT-hook 2)
- RPL35A (ribosomal protein L35a)
- FNDC3B (fibronectin type III domain containing 3B)
- CCND1 (cyclin D1)
- COL6A2 (collagen type VI alpha 2 chain)
- COL1A1 (collagen type I alpha 1 chain)
- S100A10 (S100 calcium binding protein A10)
- GBE1 (1,4-alpha-glucan branching enzyme 1)
- IER3 (immediate early response 3)
- RPS24 (ribosomal protein S24)
- TAS2R14 (taste 2 receptor member 14)
- APBB2 (amyloid beta precursor protein binding family B member 2)
- AGAP1 (ArfGAP with GTPase domain, ankyrin repeat and PH domain 1)
- WSB1 (WD repeat and SOCS box containing 1)
- GNB1 (G protein subunit beta 1)
- MAML3 (mastermind like transcriptional coactivator 3)
- ZFAND3 (zinc finger AN1-type containing 3)
- RPS6 (ribosomal protein S6)
- RPL34 (ribosomal protein L34)
- FMN1 (formin 1)
- CAVIN1 (caveolae associated protein 1)
- PFKFB4 (6-phosphofructo-2-kinase/fructose-2,6-biphosphatase 4)
- ZMYND8 (zinc finger MYND-type containing 8)
- RAD51B (RAD51 paralog B)
- NAV1 (neuron navigator 1)
- CDCP1 (CUB domain containing protein 1)
- RRBP1 (ribosome binding protein 1)
- KPNB1 (karyopherin subunit beta 1)
- MAP4 (microtubule associated protein 4)
- TUBB6 (tubulin beta 6 class V)
- P4HA2 (prolyl 4-hydroxylase subunit alpha 2)
- ARPC2 (actin related protein 2/3 complex subunit 2)
- RPL38 (ribosomal protein L38)
- FRMD4A (FERM domain containing 4A)
- PGK1 (phosphoglycerate kinase 1)
- SLC25A37 (solute carrier family 25 member 37)
- TANC2 (tetratricopeptide repeat, ankyrin repeat and coiled-coil containing 2)
- PRKCA (protein kinase C alpha)
- RAB1A (RAB1A, member RAS oncogene family)
- SEC31A (SEC31 homolog A, COPII component)
- TGFBI (transforming growth factor beta induced)
- GNAS (GNAS complex locus)
- ANKRD12 (ankyrin repeat domain 12)
- RPS16 (ribosomal protein S16)
- IQGAP1 (IQ motif containing GTPase activating protein 1)
- ATXN1 (ataxin 1)
- BTG1 (BTG anti-proliferation factor 1)
- ELL2 (elongation factor for RNA polymerase II 2)
- LPP (LIM domain containing preferred translocation partner in lipoma)
- ACTG1 (actin gamma 1)
- DIAPH2 (diaphanous related formin 2)
- RPLP1 (ribosomal protein lateral stalk subunit P1)
- VDAC1 (voltage dependent anion channel 1)
- RPLP2 (ribosomal protein lateral stalk subunit P2)
- MYL12A (myosin light chain 12A)
- CALM2 (calmodulin 2)
- UBE2E2 (ubiquitin conjugating enzyme E2 E2)
- APOLD1 (apolipoprotein L domain containing 1)
- PLAUR (plasminogen activator, urokinase receptor)
- ADM (adrenomedullin)
- RPS21 (ribosomal protein S21)
- RUNX1 (RUNX family transcription factor 1)
- CUX1 (cut like homeobox 1)
- PTK2 (protein tyrosine kinase 2)
- SDK1 (sidekick cell adhesion molecule 1)
- COL5A1 (collagen type V alpha 1 chain)
- HLA-B (major histocompatibility complex, class I, B)
- SLC25A36 (solute carrier family 25 member 36)
- EMP1 (epithelial membrane protein 1)
- SEMA4B (semaphorin 4B)
- KANSL1 (KAT8 regulatory NSL complex subunit 1)
- MYO10 (myosin X)
- TMEM263 (transmembrane protein 263)
- CAPN2 (calpain 2)
- BTBD9 (BTB domain containing 9)
- HM13 (histocompatibility minor 13)
- RAB7A (RAB7A, member RAS oncogene family)
- JMJD1C (jumonji domain containing 1C)
- DNAAF9 (dynein axonemal assembly factor 9)
- CALM1 (calmodulin 1)
- ASTN2 (astrotactin 2)
